Organism: Homo sapiens
Source: Harmonizome dataset LINCS L1000 CMAP Chemical Perturbation Consensus Signatures
Set type: small molecule perturbation
Association: gene-small molecule associations by differential expression of gene following small molecule perturbation
Measurement: gene expression by L1000 assay

Increased expression (203):
PDS5B, FPR2, APOBEC3A, ZNF692, TIMM17B, FFAR2, ABCC10, ERBB4, PEX14, ZBTB22, ALMS1, THSD4, AVEN, CEP63, ZNF804A, RFPL2, CYP4F3, AKR1D1, LIN28A, SEMG2, ATP11B, PEX5L, GFI1B, IDO1, SRBD1,
FTH1, SLC7A11, SEMG1, GABRA3, PPP2R3B, WDHD1, SMAD6, ATRNL1, AUTS2, POLR3B, ZNF236, PATZ1, KRABD4, PIGV, AARSD1, ATXN10, IL26, TREM1, PADI4, PRC1, OBI1, YARS1, SPOUT1, PDE6H, PIAS4,
KCNV1, PDZRN4, NFE2, ZNF280D, HS3ST3B1, TNIP3, TRMT1L, LILRA1, MGAM, IL12B, ATP8A2, LPA, CHRM3, MAP2K4, GPR25, S100A12, CNKSR2, TTLL12, PID1, FAM13C, PF4V1, VPS54, SLC12A6, THNSL1, BICRAL,
ADGRE2, HCRTR2, MIA2, ZNF232, SARS1, MLH3, CTDSP1, SMR3A, CYB561, NR1I3, NAA60, MAP3K20, MED22, KCTD15, TECPR2, TRPM1, TMA16, GRIN2B, STOML1, KRTAP9-9, PRKCI, C5, CKAP4, PLA2G6, BMP8B,
CEP192, RPA4, CXCR2, HPS4, CYP4B1, INTS3, ZDHHC8BP, CDH9, FRMPD4, BRS3, GLRA3, KCNB2, DNAJC13, TRA2B, LILRP2, MYO3A, SLC15A2, DGKB, MED20, CACNA1A, ZNF613, KRT6A, CNNM3, SLCO1B3, FGR,
CDC42EP3, IFNA1, CYP4F11, ACP3, BCAT2, MORC1, SLC38A4, MUC7, IL1RN, LRRC8D, MORC2, ADGRV1, MAGIX, CUX2, THADA, FRAT1, KRT14, GUCY2F, UTF1, MTMR7, USP3, MIA3, CFHR5, NSD1, ZFP69B,
CALCR, CRLF2, TMEM268, ZNF813, SLC30A4, IFNA8, NABP1, THPO, BTBD2, TOE1, TASP1, SLC38A10, NSD2, MYO19, KRTAP1-1, PWAR5, CLCC1, CAMTA2, RMND5B, FBXO7, GABRR1, KIF21B, KIAA0232, STATH, AQP9,
DACH1, CENPB, SEMA3C, GABRB3, CCDC134, SLC22A1, C11orf68, PTTG2, SLITRK5, HBD, CFHR4, SLC34A1, WNT2B, TESPA1, TJAP1, TAS2R16, GGA1, PTH, TMCO6, ZNF638, FOXA1, TMEM177, UPK3B, GP6, ZNF141,
IBTK, PPP1R11, ZBTB3

Decreased expression (156):
APOE CST6 CLDND1 DCSTAMP BPNT2 CCL2 PDCD6 PLA2G4C DYNLT3 IL17RB CDK7 A2M ZDHHC14 DAB2 SLC17A5 SYNGR2 MGP S100B IFNGR1 PDE6D FYN HLA-DRB1 DAD1 CREG1 BIRC3
OSBPL1A RETREG1 EPS8 ZFYVE21 LAPTM5 SP100 CCL22 MARCHF5 OSMR GEM UBE2A SLC25A5 RPS6KA1 SPP1 RAB40B CRYL1 FAR2 MOXD1 CITED1 ABHD6 MOB4 HHEX THEMIS2 LYVE1 TIMP2
MRAS GDE1 CPE MGST3 ABTB2 FRMD4A TMEM70 EDN3 F13A1 CFI YWHAB GATC ACAT1 ATP5PF GSN CORO1C SPCS1 HAND2-AS1 TRAF1 HLA-B F2R CXCL14 IL33 SFRP1 FCGR2B
TREM2 RBBP4 IQCK MAP4K1 MYO6 ZNF224 PDCD6IP PHYH SCCPDH IFI44L PLEKHA1 SRPX REM1 RAMP1 SASH3 CSF1R POM121L2 STK17A FNTB DLST SDHB ATP6V1H CKS2 PHYHIP CD164
DAZAP2 RABGGTB B2M CPM CAMK1 RAB5C SH2D1A CTR9 PTP4A1 UQCRC2 ETHE1 CYBRD1 USP18 POLR2L TENT5A PDPN PSD3 GINS4 SPSB1 SDF2 RFK SLIRP CTSC OAT IL1RAP
PSMB3 CTSH FGD6 COPA MS4A6A PTPRM IFT52 FGF1 HLA-F CTNNA1 RAB9A GLRX LPXN CALU RCAN1 IFI6 COPS8 PXMP2 WRN ACSL3 MICALL2 HLA-E BZW1 ARL5A NDUFA1
NOCT TCN2 RIOK3 OGG1 TSPO HOXA5

Gene list: BRD-K26748243
